# Facilitates Quantitative Lncrna-Drr Heart GSE154072 1

Organism: Mus musculus
Source: Enrichr library RNAseq Automatic GEO Signatures Mouse
Set type: genes differentially expressed between conditions of a GEO RNA-seq study

Up-regulated or higher (250):
4930523C07Rik, Acer2, Ackr4, Adamts1, Adora1, Akt3, Angptl2, Angptl7, Ankrd12, Aph1a, Aplp1, Apold1, Por, Arhgef28, Arl4a, Arrdc2, Arrdc3, Atf4, Atp6v0a4, Avpi1, B4galt4, Bcl2l1, Bclaf1, Bhlhe40, Bhlhe41,
Btg2, Ccn2, Ccn4, Cdc25b, Cdc42ep4, Cebpd, Cemip2, Chad, Chd6, Ciart, Clcn6, Clec1a, Coq10b, Cpt1a, Crip1, Cry2, Csrnp1, Cttnbp2nl, Cygb, Cys1, Cytip, Cyth1, Cytl1, Dbp, Dclre1b, Dcun1d3,
Ddit4, Depp1, Dnajb1, Dusp1, Dusp18, Dusp8, Ednrb, Enc1, Hlf, Ephx1, Epn3, Errfi1, Erf, F3, Fabp4, Fabp5, Fam107a, Fam117b, Fam180a, Fam76a, Fbxo9, Fgf2, Fibin, Fjx1, Fkbp5,
Fmo2, Fos, Fosb, Fosl2, Fzd4, Gal3st2, Gem, Glul, Gm14403, Gm18588, Gm28042, Gm6829, Gm7008, Gpam, Gpcpd1, Gpihbp1, Gpr146, H2az1, Hand2, Hapstr1, Herpud1, Hmox1, Htra4, Id1, Ier2,
Ier3, Ifrd1, Irak2, Irf2bp2, Irs2, Jade2, Jdp2, Jun, Kcna5, Kcnj15, Klf11, Klf2, Klf4, Klf6, Klf9, Klhl38, Ky, Lgals7, Lin52, Lingo1, Lnx1, Loxl4, Lpar1, Lrrc8a, Lrriq3,
Lrrn4cl, Lypd8l, Map3k6, Map9, Mapk10, Mat2a, Max, Mbd1, Mcf2l, Meox2, Hgf, Mgp, Mid1ip1, Mpp2, Mt1, Mt2, Mthfd1l, Mylip, Net1, Nfe2l2, Nfkbia, Arc, Npc1, Nr1d1, Nr1d2,
Nr4a1, Nr4a3, Ntan1, Nuak2, Omd, P2ry2, Pcf11, Pde7b, Pdk4, Pdxk, Pdzd2, Per1, Per2, Per3, Pfkfb3, Pim3, Pirt, Plaur, Plekhf1, Plk3, Rbp7, Ppat, Ppp1r15a, Prmt2ip, Ptgfr, Pgf,
Ptgs2, Ramp2, Rasd1, Rbm3, Resf1, Rgcc, Rgma, Rgs1, Rgs11, Rgs6, Rhob, Rhobtb1, Rnaseh2b, Zfp36, RP24-560O24.2, Rps13, Rtn4r, Runx3, S100a10, S1pr1, Sema6b, Serpine1, Sertad1, Sgk1, Sgms1,
Sh2d3c, Sh3gl2, Sik1, Slc10a6, Slc25a22, Slc25a25, Slc3a2, Slc45a3, Smtnl2, Snrk, Socs2, Spata6, Spsb1, Stc1, Stc2, Stk17b, Stk32b, Stk35, Tbc1d10a, Tcap, Tceal8, Tceal9, Tcim, Tef, Tent5a,
Thy1, Timp3, Tmcc3, Tmem100, Tmtc1, Tnfaip6, Tns2, Tob2, Trib1, Trim7, Tsc22d3, Tspan4, Ucp2, Ucp3, Usp2, Usp54, Vmn1r-ps128, Wee1, Wnk4, Wt1, Xtbd1, Zdhhc20, Zfp655

Down-regulated or lower (250):
Aacs, Abat, Abhd17c, Adam19, Adamts4, Adgre4, Ahr, Akap1, Akap5, Aldh1l1, Ankrd23, Ankrd50, Anxa11, Ap1b1, Apol10b, Aqp8, Arhgap9, Arhgef19, Armc2, Arvcf, Avpr1a, B3galt2, BC023105, Bicd2, Bin2,
Bmal1, Btaf1, C3ar1, Ccdc88b, Ccl12, Ccl3, Ccl7, Ccl8, Ccr2, Ccr5, Cd177, Cd274, Cd300e, Cdc14b, Cdh20, Cdk20, Cep43, Ch25h, Ciita, Clasp1, Clock, Colq, Coro1a, Ctsc, Cx3cr1,
Cxcr6, Cyth4, D7Ertd443e, Dapk1, Det1, Dhcr24, Dmxl2, Dpy19l3, Dtx4, Dync1li1, Eeig1, Efna1, Efr3b, Epha4, F830016B08Rik, Fads6, Fam111a, Fam124b, Fam220a, Fbn2, Fbxo40, Foxs1, Gbp10, Gbp4, Gbp6,
Gimap3, Gm28437, Gm43302, Gm45234, Gm4841, Gna15, Gnb3, Gpr183, Gpr34, Gramd4, Grap2, Grk3, Gvin2, Gvin3, H2-Aa, H2-Eb1, Hmcn1, Hsd11b1, Hyou1, Ice1, Ighg2b, Ighg2c, Ighj1, Ighv1-26, Ighv1-50,
Ighv1-55, Ighv1-59, Ighv14-2, Ighv3-8, Ighv4-1, Ighv5-16, Ighv5-17, Ighv5-9-1, Ighv8-12, Ighv9-2, Igkc, Igkv1-110, Igkv10-96, Igkv13-85, Igkv14-111, Igkv15-103, Igkv16-104, Igkv17-127, Igkv3-2, Igkv4-61, Igkv6-15, Igkv6-23, Igkv8-24, Igtp, Ikzf1,
Ikzf3, Il18bp, Insig1, Irf1, Irf4, Isg15, Itga4, Itgal, Jchain, Kbtbd13, Kcna1, Kdr, Kif21a, Klhdc8a, Klhl30, Klra9, Kmo, Lacc1, Lat, Lcmt2, Lcn2, Lcp2, Ldlr, Leo1, Lingo3,
Lmo2, Lonrf3, Lpar6, Lpin1, Lratd2, Lrrc1, Lrrc25, Lrrc4b, Manf, Map3k1, Gck, Mapk8ip3, Mgl2, Mmp15, Mmp8, Mvd, Mycn, Myh7, Myo5b, Mzb1, Naip2, Nbeal2, Nfil3, Npas2, Nrg1,
Optn, P2ry13, Pcdh12, Pcdh18, Pde11a, Pde3a, Pfkfb2, Phf11a, Pik3cd, Pim1, Plau, Plcd3, Plin3, Plk2, Pm20d2, Polq, Pou2f2, Ppfibp2, Ppp1r16b, Ppp1r3c, Pram1, Prdm1, Prune2, Psmb9, Ptafr,
Ptgds, Ptgir, Ptpn6, Ralgps1, Rasgrp4, Rasl11a, Rassf10, Rassf9, Rcan1, Rel, Rhoh, Ripor2, Rnase6, Rorc, Rrad, S100a8, S100a9, Cabp1, S1pr3, Sdad1, Slamf9, Slc1a1, Slc41a3, Slitrk6, Slpi,
Socs1, Sost, Sox18, Sox4, Spsb3, Srebf1, Steap4, Sybu, Tfrc, Tgtp1, Themis2, Thra, Tifab, Tlr1, Tmem140, Tmem171, Tmod4, Treml4, Tti1, Twf2, Ubc, Unc119b, Vps13c, Ypel2, Zc3h12d

Study: GSE154072
